Organism: Homo sapiens
Source: Enrichr library LINCS L1000 Chem Pert
Set type: genes differentially expressed after treatment with a drug or compound
Resource: https://clue.io/

Up-regulated or higher (23):
ARL4C, CAST, CD52, CFI, CIAO3, CRABP2, CRYBG1, EMP1, EREG, GLRX, JADE2, LAPTM4B, LYPLA1, MAL, MSX1, MYO6, PHLDA1, PI3, POSTN, S100A2, SCEL, SPINK5, TFAP2A

Down-regulated or lower (53):
ACTA1, ACTC1, AEBP1, APOD, ASS1, C7, CADM1, CCL2, CCL8, CNDP2, COL14A1, CPE, CYP51A1, DCN, DES, DNAJB6, EDN1, EIF5A, FILIP1L, FLRT2, FUT4, HMGCS1, HSPB8, ICAM1, IFI44L,
IGFBP3, INSIG1, ISG15, LAMP5, MAN1A1, MAOB, MB, MX1, NCAM1, NUAK1, PID1, PLA2G2A, PRELP, PROM1, PTGIS, PTN, RGS5, RTN2, SDC2, SERPINF1, TFF3, TPM1, TRD, TRDV3, TSPAN13,
VDAC1, ZBTB18, ZFPM2

Set: LJP009 HA1E 24H-ALW-II-38-3-0.12
